Set: CRCGN016_MCF10A.TP53.M_24H:J11
Species: Homo sapiens
Database: Harmonizome dataset Carcinogenome Chemical Perturbation Carcinogenicity Signatures
Description: dimethylnitrosamine 33.1 um perturbation at 24 h in MCF10A.TP53.M (Carcinogenome)
Set type: small molecule perturbation
Association: gene-small molecule perturbation associations by differential expression of gene following small molecule perturbation
Measurement: gene expression by L1000 assay

Increased expression (40):
- APBB2 (amyloid beta precursor protein binding family B member 2)
- WFS1 (wolframin ER transmembrane glycoprotein)
- EDEM1 (ER degradation enhancing alpha-mannosidase like protein 1)
- STIMATE (STIM activating enhancer)
- KDM5D (lysine demethylase 5D)
- TCFL5 (transcription factor like 5)
- TSPAN6 (tetraspanin 6)
- EIF1AY (eukaryotic translation initiation factor 1A Y-linked)
- ACAA1 (acetyl-CoA acyltransferase 1)
- DDX3Y (DEAD-box helicase 3 Y-linked)
- USP9Y (ubiquitin specific peptidase 9 Y-linked)
- SOCS2 (suppressor of cytokine signaling 2)
- COPS7A (COP9 signalosome subunit 7A)
- ALKBH1 (alkB homolog 1, histone H2A dioxygenase)
- BACE2 (beta-secretase 2)
- CTNNAL1 (catenin alpha like 1)
- STK32B (serine/threonine kinase 32B)
- GLOD4 (glyoxalase domain containing 4)
- PTPN20 (protein tyrosine phosphatase non-receptor type 20)
- PEX12 (peroxisomal biogenesis factor 12)
- KIF4A (kinesin family member 4A)
- APH1B (aph-1B gamma-secretase subunit)
- SBNO1 (strawberry notch homolog 1)
- UTY (ubiquitously transcribed tetratricopeptide repeat containing, Y-linked)
- ELF2 (E74 like ETS transcription factor 2)
- NLGN4Y (neuroligin 4 Y-linked)
- SUV39H1 (SUV39H1 histone lysine methyltransferase)
- MBIP (MAP3K12 binding inhibitory protein 1)
- BBS7 (Bardet-Biedl syndrome 7)
- COQ8A (coenzyme Q8A)
- MUC7 (mucin 7, secreted)
- SMR3B (submaxillary gland androgen regulated protein 3B)
- GNA15 (G protein subunit alpha 15)
- DDX43 (DEAD-box helicase 43)
- TMEM168 (transmembrane protein 168)
- PHLPP1 (PH domain and leucine rich repeat protein phosphatase 1)
- EAPP (E2F associated phosphoprotein)
- TSEN2 (tRNA splicing endonuclease subunit 2)
- FOXJ3 (forkhead box J3)
- CCDC170 (coiled-coil domain containing 170)

Decreased expression (28):
MAPK13, ATF5, MEST, UFM1, ALDH7A1, ERC2, OAT, SGK1, NRIP1, CAPN2, COTL1, FAM131A, SMC1A, MAP2K1, CIAO2B, CD52, CRABP2, ANXA2, KDM5C, DNAJC15, SLC7A5, THAP11, EXOSC8, COG7, APIP,
GDF15, KRT8, STAT4
